IL 6
Homo sapiens, PTMsigDB

Category: sites that change under a treatment, curated by PhosphoSitePlus

Proteins with sites that go up (6):
- AKT1 (AKT serine/threonine kinase 1): S473 up; PMID 15755769, 17237271, 20686120
- MAP2K4 (mitogen-activated protein kinase kinase 4): T261 up; PMID 11335711, 10727406
- MAPK14 (mitogen-activated protein kinase 14): T180 up; Y182 up; PMID 15917303, 11046056
- RPS6KB1 (ribosomal protein S6 kinase B1): S447 up; T444 up; T412 up; PMID 15070696, 11872747, 17993646
- IRS1 (insulin receptor substrate 1): S312 up; PMID 18160431, 17242212
- STAT3 (signal transducer and activator of transcription 3): S727 up; PMID 11322950, 14999683, 11872739, 16951338, 11335711, 11429693 and 7 more
